Breast At3 Infected Nucleatum GSE144143 1
Mus musculus, Enrichr library RNAseq Automatic GEO Signatures Mouse

Study: GSE144143
Set type: genes differentially expressed between conditions of a GEO RNA-seq study

Up-regulated or higher (249):
1700003E16Rik, 1700018B08Rik, Acap3, Actn4, Afg3l2, Aldh1a1, Alpk2, Por, Arhgap39, Arl4d, Armc7, Armc9, Asb16, Baiap2, Bcl6, Brms1, Brpf1, Bsdc1, C2cd2l, Cacnb1, Camk2g, Capzb, Ccdc13, Cct8, Cd68,
Cd79a, Cd82, Cdk5r1, Cers1, Cfap43, Chst11, Churc1, Cidea, Clptm1, Clta, Cmtr2, Cnksr1, Colec11, Cphx1, Cplx1, Crabp2, Crispld2, Cs, Csnk2a1-ps3, Csnk2b, Ctdp1, Ctr9, Cx3cl1, Cxcl1, Cxcl5,
Cystm1, D8Ertd738e, Dad1, Denr, Desi1, Disp2, Dph7, Dstn, Dyrk3, Efhd1, Ehd1, Eloa, Nbl1, Epha8, Ercc8, Ext1, Fbxo36, Fgfr4, Flnb, Foxred2, Fscn1, Fth1, Gadd45b, Gadd45g, Gal3st2,
Gclm, Rgs16, Gdpd5, Git1, Gm12696, Gm136, Gm21988, Gpank1, Gpr15lg, Grpel1, Gsta4, Gtf2f2, Gykl1, H1f10, H1f3, H1f4, H2-T22, H3c13, H4c17, Hhipl2, Hmces, Hnrnpc, Hpx, Icam1, Iffo1,
Ifitm10, Ifnab, Igfals, Irs3, Itpkc, Kars1, Kcnj12, Klb, Ltb4r1, Maco1, Mafk, Map2k3, Mapk8ip1, Mark4, Max, Mb, Mcam, Med26, Med4, Mef2b, Mical2, Mknk2, Mtap, Mtif3, Mvp,
Mxd1, Myrfl, N4bp3, NAT6, Nckap5l, Nectin4, Nfkb2, Nfkbib, Nfkbie, Nherf1, Nlrc3, Nlrp3, Noa1, Notch1, Nr1d1, Ntaq1, Ntsr1, Nuak2, Obox6, Odf1, Ormdl3, Oser1, Osgin1, Otop1, Oxt,
Paf1, Pak1ip1, Parp6, Pigf, Plat, Plaur, Plekha6, Plk2, Plk3, Pnpla2, Pold2, Polr1c, Polr1d, Polr2c, Polr2e, Polr2g, Ppp1r10, Ppp1r15a, Ppp2r2a, Ppp2r2d, Ppp2r5d, Prcc, Prkn, Prr3, Prr7,
Psma6, Psmb2, Psmd5, Ptcd1, Ptcra, Rab3ip, Rab40c, Rabggtb, Rae1, Raly, Rasgef1a, Rasgef1c, Rasl11a, Rbm38, Rcan1, Relb, Rep15, Ret, Rhbdf2, Rhod, Rilpl2, Rita1, Rnd1, Rnf19b, Rnf225,
Rnps1, Rrad, Rrp1, Samd4b, Sap30, Saraf, Saxo1, Saxo5, Scn4a, Selplg, Sema4a, Serpind1, Sh3bgr, Sh3bp4, Sirt7, Slc25a25, Slc45a4, Slc5a5, Smap2, Smn1, Snhg16, Sod2, Spmap1, St14, Stip1,
Tapbp, Tas1r2, Tcfl5, Tecta, Tjap1, Tmod1, Trim27, Trim41, Ttyh2, Txnl1, Txnrd1, Ube2f, Ube2j2, Unc13d, Utp4, Uvrag, Vdac2, Vdr, Vps11, Zbtb17, Zfand2a, Zfp622, Znrd2, Znrf1

Down-regulated or lower (250):
0610030E20Rik, 6030458C11Rik, 9930012K11Rik, A930004D18Rik, AC149090.1, Acot2, Adamts1, Adcy7, Aebp2, Ahnak2, Ak4, Amotl1, Ank, Ankrd52, Ankzf1, Ap5z1, Apln, Arglu1, Arhgap19, Arhgef2, Arid2, Arrb1, Atl3, Atp2a2, AW549877,
Bbs12, Bcl2, Bet1, Bicral, Brd1, Brd8, Brms1l, Bsn, Casd1, Ccdc116, Ccdc71, Ccdc71l, Ccnf, Cdk16, Cep97, Cfl2, Chac1, Col3a1, Crebzf, Ctdspl, Ctnnb1, Dars2, Dcaf8, Ddx6, Dennd6a,
Cit, Dicer1, Dock5, Dse, Dstyk, Dusp18, Elf1, Elf4, Erdr1x, Ern1, Fancf, Fbf1, Fbxl3, Fbxo3, Fem1c, Fgf10, Fignl1, Fndc3b, Foxf2, Fubp1, Fv1, Galnt11, Galnt7, Gan, Gas1,
Gigyf1, Gm13889, Gm28438, Gnaq, Gpr149, Gpr161, Gramd1b, Gtf3c3, H2ax, Heg1, Helz2, Herc2, Herpud1, Hif1an, Hjurp, Hmbox1, Hmga2, Hoxd8, Igf1r, Ikbkg, Il6ra, Ino80d, Ipmk, Itpripl2, Jrkl,
Kank2, Kbtbd2, Elk3, Kctd15, Kctd9, Kdm3b, Klf13, Klhl12, Klhl20, Kmt2d, Lats2, Leng8, Lig3, Lpar6, Lrp12, Lrp8, Man2a1, Mars1, Mars2, Mat2a, Mdfic, Mecp2, Micall1, Mllt6, Mmut,
Mnt, mt-Co2, mt-Co3, mt-Nd5, mt-Nd6, Mtcl2, Mtx3, Nagk, Ndst2, Nfe2l1, Nr2c2, Nr2f2, Nrp1, Nup155, Ogt, Osr1, Oxsm, P2rx4, Patz1, Pcmtd2, Pcnt, Pfkfb1, Phf10, Phf2, Pigm,
Pigq, Pik3r4, Pkn3, Plekhm1, Pnisr, Pnpla6, Pomt2, Pon2, Pot1a, Prdm15, Pkd2, Pros1, Pskh1, Ptgr3, Ptpn9, Ptprj, Ptrh2, Pxdn, Rai1, Raph1, Rbl2, Rbm5, Pan2, Rgmb, Rgs11,
Rhobtb1, Rmi1, Rnf145, Rnf169, Rnf26, Rpap1, S100pbp, Sall2, Scara3, Sel1l, Sema5a, Sephs1, Setd7, Sfi1, Sgpp1, Sike1, Slc20a2, Slc25a13, Slc25a16, Slc37a3, Slc60a1, Slc7a6, Smug1, Spaca6, Spag5,
Spart, Spry1, Srsf5, Stk35, Szt2, Tagap1, Tbkbp1, Tcf4, Tet3, Tia1, Tmeff1, Tmem164, Tmem177, Tmem186, Tmem260, Tnrc18, Tnrc6b, Tnrc6c, Tns3, Tor4a, Trim35, Ttll4, Tuba1c, Tyw3, Ubr2,
Ulk3, Unk, Usp40, Vamp2, Wdfy3, Wdr11, Xbp1, Zbed3, Zbtb26, Zbtb37, Zbtb4, Zbtb5, Zc3hav1l, Zfp111, Zfp169, Zfp236, Zfp275, Zfp507, Zfp629, Zfp704, Zfp866, Zfp945, Zfyve26, Zmym3, Zmynd8
